Organism: Rattus norvegicus
Source: Enrichr library DrugMatrix
Set type: genes differentially expressed in rat or human cells and tissues after a compound
Resource: https://ntp.niehs.nih.gov/drugmatrix/

Up-regulated or higher (306):
Abcb6, Abhd14b, Acaa1b, Acaa2, Acadl, Acads, Acox2, Acsl4, Acsm2, Acy1, Ahcy, Akr1d1, Amacr, Amigo3, Apoa2, Apoe, Arf5, Arg1, Arl6ip5, Aspg, Tat, Atp1b1, Atp5f1d, Atp6v0b, Atp6v1c1,
Baat, Babam2, Bet1, Bola1, Bsg, Btf3, C18h18orf32, C1h11orf58, C4bpa, C9, Camk1, Canx, Cbr4, Cbs, Cd302, Cdo1, Cfi, Ciapin1, Cib1, Cldn3, Clk4, Clns1a, Cmbl, Cnpy3, Col18a1,
Copb2, Cope, Cox14, Cox7a2l, Cox7b, Cpt1a, Creld2, Cstb, Ctsl, Cyb5a, Cyp17a1, Cyp1a2, Cyp2c22, Cyp2e1, Dcxr, Decr1, Degs1, Dhdds, Dhrs1, Dmgdh, Dnajc15, Uox, Dohh, Dpys, Echs1,
Eif2s1, Eif4a1, Enpp2, Ephx2, Exosc4, Exosc5, Fam98a, Fcgrt, Fcna, Fh, Fkbp11, Fmo1, Fmo3, Fmo5, Ftcd, Fth1, Fzd5, G3bp2, Glyatl2, Gnmt, Gnpnat1, Grpel1, Gstp1, Gtf2b, Guk1,
Gusb, Gys2, Haao, Hacd2, Hacl1, Hcfc1r1, Hexa, Higd2a, Hnrnpu, Hp, Hpn, Hprt1, Hsd17b2, Hspa8, Hspb8, Hspe1, Iah1, Igfbp2, Igfbp3, Ipo7, Isoc2b, Itih3, Itpa, Jagn1, Kdelr1,
Klc4, Klf15, Lage3, Lamtor1, Lamtor2, Lcat, LOC100912041, LOC679725, Macrod1, Map2k5, Mat1a, Mat2b, Mbl1, Mcee, Mcrip2, Mfsd2a, Mgat1, Mgmt, Mpc1, Mrpl15, Mrpl16, Mrpl28, Mrpl53, Mrpl9, Mrps23,
Mrps24, Mrps7, Msrb1, Mst1, Mtarc1, Mtarc2, Naxe, Ndufb8, Ndufs7, Nedd4, Nedd8, Nipsnap1, Npm1, Nr0b2, Nr1d2, Nr1i2, Nrbp2, Nubp1, Nudt21, Odc1, Orm1, Ostf1, Pah, Pbld1, Pccb,
Pck1, Pcp4l1, Pcsk6, Pdia4, Pfdn1, Pfdn5, Pfkfb1, Pgam1, Pgcka1, Pgrmc1, Pigu, Pitpnb, Plekhf1, Plg, Pno1, Pnpla2, Pold4, Polg2, Polr2i, Pop5, Ppa1, Ppif, Ppp1ca, Ppp1cc, Prdx4,
Proc, Prodh1, Prodh2, Psma6, Psmb10, Psmb3, Psmb4, Psmb7, Psmd9, Psme1, Ptgis, Pttg1ip, Pxmp4, Rab11a, Rab29, Rack1, Rarres2, Rbis, Rbp1, Rcl1, Rdh16, Retreg1, Retsat, RGD1563521, Rnd2,
Rnh1, Rpl10, Rpl12, Rpl23, Rpl6, RT1-Da, Sar1b, Sdf2l1, Sds, Sec11a, Selenof, Selenop, Selenow, Sephs2, Serpina10, Serpina11, Serpina3c, Serpina3m, Slc10a1, Slc17a5, Slc22a1, Slc22a7, Slc25a20, Slc25a25, Slc25a33,
Slc27a2, Slc2a2, Slc37a4, Slc66a2, Slc6a13, Slco1a1, Snrnp25, Sparc, Srm, Stap2, Stat2, Sult1b1, Sult1e1, Swi5, Tbca, Tcp1, Timcc, Timm10, Timm13, Timm17b, Timm8a1, Tlr4, Tmed7, Tmem14c, Tmem223,
Tmem256, Tmt1a, Tns1, Tor1a, Tp53i13, Trir, Ttc1, Txndc15, Tyrobp, Ube2b, Ube2g2, Ubl4a, Ubxn6, Ugt2b15, Unc50, Urah, Use1, Uso1, Usp18, Usp2, Usp5, Vdac2, Vnn1, Vps25, Vps29,
Wdr12, Wfdc2, Yipf1, Yipf5, Yrdc, Zfp354a

Down-regulated or lower (294):
Tmem176a, Prkd3, RGD1565157, Esd, G0s2, Ldha, Acss2, Nfe2l2, Park7, Tgm2, Insig2, Vegfa, Serping1, Hhex, Lamp1, Sdhb, Atp5mf, Ndufa3, Wbp1l, Mgat4b, Tcea3, Hrg, Hmgn1, Pts, Prph,
Ninj1, Mxd4, Shmt2, Oaf, Srd5a1, Nupr1, Rps20, Acat1, Tmem150a, Acly, Eci3, Crot, Fads1, Ubqln1, Sc5d, Nr1h4, Osgin1, Chpt1, Hnrnpm, Fabp1, Sdc2, Ammecr1l, Lhfpl3, Tgoln2, Nlgn2,
Alb, Gstt3, Ndufs2, Adipor2, Ccl6, Lgals8, Maob, Hmgcs1, Enpp3, Asgr1, Atp5po, Rps6, Reep6, Pklr, Txn1, Rpl32, Sult2a1, C8b, Fgb, Aifm1, Atp5f1c, Kmo, Eef1b2, Atp5f1a, Stbd1,
Cpb2, Kank1, Cyp51, Gne, Ugp2, Pdia3, Slco2b1, Cisd3, Cth, Gbe1, Gck, UGT1A6, C4bpb, Ndfip1, Fetub, Hmga2, Psme2, Rps11, C1s, Tmbim6, Myd88, Smpdl3a, Zfp36l1, Apcs, Fahd2a,
Rps8, Akr7a3, Mdh2, Psma4, Uqcrc2, Ppdpf, Sod2, Slc25a30, Slpi, Rps19, Cdh1, Adtrp, Glod5, Churc1, Tsc22d1, Adi1, Aox1, Fam162a, Ndufa5, Etf1, Vps51, Bcap31, Rbm25l1, Rnase4, Sigmar1,
Apoa5, Smad5, Dnase1l3, Cideb, Anp32a, Msmo1, Cyp2c11, C3, Inhbe, Fasn, Uqcrh, Ndufb5, Comt, Otc, Nptxr, Os9, Pigr, Slc22a18, Serpina3n, Ddc, Ghdc, Vdac3, Cyp7a1, Pgrmc2, Gsta2,
Adh1c, Cavin3, Pon2, Rbm8a, Pyroxd2, Gcgr, Rmnd5a, Nsdhl, Ugdh, Ibsp, Cxcl12, Rnf130, Avpr1a, Cdc50a, Shfl, Gclm, Cycs, Fads2, LOC120102456, Pabir1, Clpx, Tst, Aldh6a1, Hibadh, Katnbl1,
Abcb11, Acsl1, Perp, Lipc, Ctsh, Apoa1, Scp2, Rnls, Itih4, Pex13, Cyp3a23-3a1, Rbbp7, Sert1, Gstm1, Gsta3, C1qbp, Dnajc3, Chst10, P4hb, Atp5mc3, Dhrs3, Chchd3, Fbxw5, Rps3a, Cdip1, Dhtkd1,
Adhfe1, Lamp2, Amfr, Cisd1, Rbm39, Aadat, Rps17, Nnt, Gars1, Rcbtb2, Gc, Hnrnpk, Stac3, Sod1, Xirp1, Nit1, Plbd1, Icam1, Tmed2, Rpl35a, Dlc1, Nr1h3, Hsbp1, Mrnip, Mgst1,
Ldhal1, Rfc1, Ca3, Pecr, Aadac, Pnp, Cltc, Serpind1, Vkorc1, Ebpl, Prdx1, Nme2, Depp1, Vtn, Pgk1, Pxmp2, Ndufv2, Zfand6, Tubb4b, Ephx1, Ang, Pacc1, Hao2, Stt3b, Gucy1b2,
Mrps5, Apoc1, Tmem205, Bkgd, Arhgef19, Abat, CES5, Psmd2, Mif, C2, Gckr, Upb1, Spcs3, Asic3, Dgat2, Txnip, Ddx6, Cp, SULT1C1, Akr1a1, G6pc1, Fabp7, Kat2b, C13h1orf115, Nrep,
Nipsnap3a, St3gal6, Nt5e, Tpt1, Pcbp1, Rpl29, Hadh, Echdc1, Gjb1, Rida, F10, Tmed9, Adora3, Etfb, Popdc2, Chmp5, Ei24, Kcna2

Gene list: Digoxin-11 mg/kg in Corn Oil-Rat-Liver-0.25d
